Screen: Cell-essential genes in HEL
Species: Homo sapiens
Database: BioGRID ORCS
Description: The Wang et al., 2017 library contains the Wang et al., 2015 library + a sub-library targeting 497 additional protein-coding genes
Cells: HEL (Erythroleukemia Cell Line)
Setup: Timecourse, 14 Doublings
Phenotype: cell proliferation
Library: Focused Ras Synthetic Lethal Human CRISPR Knockout Library (CRISPRn, knockout, Cas9)
Format: Pool, negative selection
Genes scored: 18663
Analysis: Log2 Fold Change (L2FC)
Hit criterion: Score.1 (CRISPR Score (CS)) < -1.0
Study: Wang T (2017), PMID 28162770

Hits (2714):
PTPMT1 TUBB PRPF8 DYNC1H1 SARS1 RPS3A HSPA5 RPL36 IARS1 PRMT5 DBR1 EXOSC6 DHFR RRM1 MPDZ POLR2J3 GPN2 RPL8 BCL2L1 FARSA PCNA NPIPA1 POLR2J RPL15 NELFB
PRPF31 EIF2S1 PRPF6 CKAP5 SF3B3 CTPS1 BUB3 EIF4A3 RPL18 EFTUD2 CBFB DHX33 FKBPL ATP2A2 DDX49 RCL1 TXNL4A POLR1B RUVBL2 DNM1L PHF5A PRIM2 ATP6V1A CCT2 RPL13
SNRPF JAK2 POLE2 DHODH POLR2J2 PSMC3 HSCB OGDH NCBP2 RPL23A ATP1A1 DDX23 ESPL1 EXOSC4 RUNX1 POLR2L AQR EIF3D HSPA9 GMPPB RUVBL1 NDOR1 PSMA7 CDIPT INTS3
ATP6V0C RPP21 WASHC1 RPS13 MRPS16 HSD17B10 BUB1B NSMCE3 SF3A1 SNRPG RPL3 SRSF2 PLK1 EIF3B DNM2 IARS2 TARS2 RPL38 DDX21 GINS2 TUBGCP2 PHB2 RFC3 CDC16 EEF1A1
MPL EIF6 GOLGA6L1 MTHFD1 PSMA3 CLP1 SF1 RCC1 POLR1A PSMA6 RPL35A CCT3 SART1 ALDOA WDR43 RAD9A POLA2 RPL32 PSMB7 CFAP298 HSPE1 PELO CSE1L DKC1 URB2
POLE POLR2C BRD10 PFAS RPS14 PES1 TFRC LRR1 GART PARG RLN2 ATIC PPP2CA DDX56 HUS1 NAA25 FREM1 FAM50A TYMS VCP GTF3C4 RRAGA NSMCE1 USP5 SMC1A
FPGS WDR1 HNRNPH1 QARS1 DNLZ EEF2 PRPF38B RPL10 POLR2B NUP160 GPN3 RPL9 HARS1 TTI1 PSMD2 HDAC3 DIS3 DTL SNRPD3 XPO1 DNAJC9 DOLK CENPM MRPL41 RPS8
RPL27A TKT PELP1 DTYMK RACK1 CCNH RPL37 DNAJA3 DHDDS GNB1L PPAT ATP6V1F RPL11 POLR3H PSMC5 TRMT61A NRDE2 DCTN5 WDR74 CCT5 EARS2 PSMD14 TSR2 POP7 PUM3
SNAPC4 RPS7 RPSA SRSF1 CAD GABPB1 ANAPC2 HNRNPU TYRP1 NHLRC2 HEATR1 CDS2 UHRF1 TRMT112 PRC1 RPS3 NAA10 MAK16 POLR3C RNGTT PSMG3 MARS1 SUPV3L1 NARS1 RPL4
ADSL RPS28 ACO2 DDX46 NUDT21 DDOST AP2S1 SMU1 DDB1 RPL23 WDR75 CDC20 PMVK NUP205 PPP6C GPKOW YARS2 TSLIG1 UMPS MRPS6 IMP3 PSMB5 CCT6A PSMD13 RPS15
LIPT2 LMO2 GEMIN4 OSGEP RPL14 ELP6 MTG2 RAN KPNB1 LURAP1L TMX2 GAPDH CDC73 FBXW11 NPLOC4 UBA3 WDR77 SNU13 FNTB H2AZ1 MEPCE LIAS OSBP ACTL6A RFC5
BYSL CIAO1 TBCC ECD PSMC6 DDX55 TNPO3 AIRIM PSMC4 SEC61A1 WDR18 POLD2 RIC1 SON TOP1 FEN1 ATP6AP1 GLRX5 CDCA8 HMGCR IMPDH2 LARS2 SFPQ U2AF2 CENPW
LAS1L PRPF19 KARS1 MYC RPS19 SNAPC3 RAD51 POLR2A GUK1 HARS2 PSMD7 ALG2 HTATSF1 EIF5B CDC45 RBM17 POLG2 SNRPE RPS6 TP53RK TERF2 VARS1 CDC123 TPI1 TFIP11
COX15 SLC25A19 EXOSC7 TEX10 CYCS THOC7 MCM7 PLPP6 TPX2 TRRAP EIF3C PGK1 PMF1 POLR1F XRCC3 INSL6 NUP43 PPCDC NOL6 PITRM1 EPRS1 RTF2 BUD31 NUP214 PFN1
UTP23 AK3 CCT4 DLD YTHDC1 NXF1 GFI1B RPL5 MRPL57 EIF3A UQCRC2 IPO13 YAE1 FARS2 SNRNP200 SCAP AFG2B EIF3G WDR3 PSMB3 NUP85 USP39 LDB1 CUL1 NAA15
RPS18 HJURP NCBP1 NUTF2 ISG20L2 ANAPC4 TEDC1 CHAF1A ERCC2 RLN1 H2AC18 H2AC19 NOB1 AMBRA1 RPL12 MRPL4 CIAO3 EIF5A NUP88 PSMB4 ECT2 ZBTB11 ZNF622 MVD AARS1
OIP5 PSMD4 NAMPT NFS1 RHOA RPL37A ACTR1A CWC15 AHCY AFG2A RPL13A UBE2M TTC39B CPSF1 TWNK EIF3CL PCID2 NHP2 RARS2 SPC24 MARS2 ANKLE2 BCS1L HINFP XAB2
SSU72 RPLP0 UBA1 GTF2B MASTL NSF NCAPD2 NDC80 METTL1 BIRC5 RRM2 RTEL1 PMPCA SPOUT1 BUD23 ABCB7 ADSS2 TAF1C YARS1 CDK1 PRPF18 PSMA1 ZNHIT2 PAFAH1B1 MED1
ERMP1 RANGAP1 SNRNP70 RPL6 PWP2 PMPCB TARS1 USO1 TRAPPC1 RPP25L TIMELESS HAUS5 GFPT1 ZC3H18 MCM3 POLA1 DPH2 PSMA2 RPL30 THOC2 TUFM DDX47 SMC3 TUBD1 UBE2I
PGAM1 ATP5F1D RPS15A CYC1 MRPS14 GRPEL1 RFC2 PSMB2 DPH1 COX4I1 GPS1 PGS1 MCM5 QRSL1 RBM25 PSMD11 PREB RAD51D AASDHPPT RACGAP1 SRF PRPF4 HEMK2 POLR3A DARS2
DDX20 EIF2S3 LSM11 TRMT5 NOP58 CCDC171 SRP9 SNAPC5 CENPA GEMIN5 POLR1C NAT10 CTU2 TUBG1 ISCU TRNAU1AP CHMP4B EEFSEC ALYREF WARS1 AURKB WDR4 SNRPD1 DDX27 SF3A2
RTF1 SAE1 TAFAZZIN ZNF574 CACTIN RFC1 INO80 LONP1 ZMAT2 GTF3A MRPS24 SMC2 COX10 SNRPB TOMM70 UTP15 CTC1 CARNMT1 SMG1 DCAF1 ANAPC11 RABGGTA POLG RPS16 CPSF2
GATB NRF1 SF3B1 IMP4 CAPZB LUC7L3 SS18L2 PCBP2 PET117 TNPO1 SKIC8 GOLGA8J LSM4 RPE CENATAC KIF23 NUDCD3 H2AC14 NXT1 CIAO2B POLR3E SACM1L RPL35 SDAD1 COPB2
HNRNPL FBL RARS1 ATP6V1D GFM1 MED11 EIF5AL1 RPL7A NGDN RPS27A TACC3 RPRD1B TBCD ARMC7 PPIL2 CHERP RBM22 UTP3 FIP1L1 EIF5 NOM1 VPS25 CDK7 IPO11 MAT2A
MDN1 WDR12 ACTR8 WDR46 CEBPZ RNF40 METAP1 LSM2 COX17 TONSL INCENP CARS2 DPH3 EMG1 SCAF1 EIF3I ARL2 GFER HCFC1 BRD2 TBCA DHX8 PMM2 MRPL43 PCBP1
INTS9 MTPAP H2AC13 CCT7 EIF1AD IGBP1 PPP2R1A CFAP20 XRCC5 DHX9 NUP133 PPP4C PRMT1 RAE1 RBX1 UTP6 RPL39L ENO1 RPS9 RPS12 COPG1 DHX15 LTO1 MYB CDC23
CPSF3 WDR55 TELO2 UTP4 MAD2L1 SARS2 E4F1 PRPF38A PSMC2 ATP6V1B2 CDC5L RPTOR PSMB6 UPF2 RBM14 RBM14-RBM4 LSM7 SSBP3 RPL18A SF3B2 NUP93 PSMD6 FLI1 VMA22 NOP16
PISD SNRNP25 DPY30 RSL24D1 MAU2 RPS17 RPS23 VPS28 ETF1 NUF2 CSNK2B DAXX SMG5 SPRTN CCNA2 DARS1 TOMM22 PUF60 ATAD5 SRBD1 EIF2S2 SNRNP35 ACTR5 RPS25 SBNO1
SEPHS2 SHQ1 PRCC ATP6V0B NUP98 FDPS MIOS PKM ELP1 CCNB1 RPP38 RABGGTB RPS10 NFIB SDHA ERAL1 THAP11 PLAGL2 NFYA RNF20 SIN3A NCAPD3 RBM8A COQ4 DYRK1A
H3C15 H3C14 GSPT1 FARSB COPS3 PRKRIP1 TSEN34 TUT1 SEC13 KAT8 MCM2 MRPL46 POP1 CINP NELFCD THG1L RRP12 OXSM GTF3C1 KIF11 VMA12 CARS1 CLNS1A SNAPC2 MRPL53
ARID4B RBM28 WEE1 PRORP SCO2 DSN1 RBBP5 ALG1 POLR2G RPA1 PRPF39 DERL2 ATL2 PAM16 PNO1 ABCE1 ZDHHC21 SEC22B SDE2 AAMP METTL3 RFT1 TAF6 RNF113A ELAC2
PSMD3 PRIM1 CRACD KMT5A SLC25A26 FBXW7 MCM3AP SHMT2 RIOK2 UBA2 ERH TBL3 MRPS23 RPL26 MYBBP1A PPA2 GSE1 NAA38 ARL17B CDT1 COQ6 PGD WDR5 GMPS TRA2B
CEP55 CTR9 HAUS3 MECR TSEN54 ACTR10 NVL AFG3L2 EXOSC3 MRPL33 RPLP2 SART3 TBC1D3C TRAPPC4 DAP3 GOLGA8N EXOSC2 CENPI PPAN PPAN-P2RY11 KANSL1 MBTPS2 CER1 CCNK DNAJC11
LSM6 SAP18 H2BC18 HYOU1 CPSF4 NBPF15 NUMA1 RAD51C PTPA EXOSC8 PSMD12 ANKRD11 CDC37L1 SPATA6L NUP155 PAK1IP1 INTS5 NEDD8 DHX16 EMC7 MRPL38 FDXR CDAN1 FAF2 NPIPB5
THOC3 ZNG1C ZNG1E HNRNPC H2AC20 EIF2B2 TTI2 C9orf78 HEXIM1 ATP5MF-PTCD1 GRWD1 PTCD1 TTYH1 HAUS1 MRPS25 KAT5 ELP5 PPP1CB YRDC MRPL23 COPS6 NLE1 CHD8 VPS29 DNMT1
GOLGA6A TTC1 NUBP1 TIMM10 NUDC RBBP4 PFDN6 EXOSC1 IPPK WDR25 SNW1 LENG8 SMN1 SMN2 ANAPC5 MBTPS1 GOLGA6L4 STN1 RPA3 RPAP1 SAP30BP PPRC1 COPB1 RFK CNOT1
MFAP1 RPL36AL GCLC POT1 CDC27 RRP1 TOP2A MICOS10 PGM3 SEPTIN7 METTL14 ABHD11 CD2BP2 WAPL CHD4 RPL7 EIF2B1 NDUFAB1 METTL16 MTREX MPHOSPH10 SEPSECS MRPS18B TCP1 PDCD1LG2
PLK4 GARS1 MCAT SPTBN5 ZBTB17 DONSON PPIA MED22 PHF12 CLTC DICER1 KRR1 POLR2E TSR1 ATP6AP2 NUS1 TSC2 NCAPG2 SETSIP PSMA5 PRELID3B RPL34 FTCD STEEP1 RPN1
PAICS SNUPN SNAPC1 DIMT1 PPA1 ANAPC10 PWP1 RANBP6 VARS2 DUT COX20 CDC7 TUBGCP6 GOLGA8O 729574 SDHD DAD1 NDE1 RBMX ACSL4 BRIX1 SUDS3 H2BC21 ILF2 PSMD1
MRPL16 PNN LSM5 MRPL34 ADAMTSL1 DMAP1 UBL5 ZPR1 SPAG5 TBCE SRCAP COPZ1 SMC5 CDK9 FXN GLE1 MRPL18 SRRT NBPF10 SEH1L DPAGT1 TBC1D3F FAM86B2 FBXO5 KDM8
MRPL12 MRPL42 URB1 TRIM52 UTP25 EBNA1BP2 RIGI GEMIN8 ISCA1 ZMAT5 DHX38 CSTF3 ISY1-RAB43 RBM19 VEZT CHMP6 MCMBP NOP2 PRMT2 NCAPH WDR36 PRPF3 SNIP1 SOD1 PDRG1
NAPA NUP62 UFD1 WDR82 GCN1 SRSF3 RRS1 ABCF1 NOC4L OGT POP5 AXIN1 MRPS2 RINT1 TRAIP WDR33 XRN2 RPL17 ELL KIF20A SRP14 VMP1 AGPAT1 ATR OXA1L
RNH1 SLC7A6OS MYBL2 NOC2L COPS4 HSPA8 PEX26 PTPRD RPS29 DPF2 ANKRD49 CRNKL1 TBC1D3 UBA52 RPP14 TEDC2 GTF3C2 SF3B5 SHC1 PHF20 POLR1E TANGO6 CRCP PPWD1 POLR3K
PSMG2 RPS2 METTL17 INTS11 DLST UHRF2 AATF PI4KB PNKP RPS5 NOP9 ATP5F1A HAPSTR1 ZNF335 CHMP2A ISY1 UQCRC1 CENPK DPH6 NDUFB6 EXOSC10 CSNK1A1 WDR24 POLR2I SMARCB1
CENPV COX11 ATP6V0D1 CDC37 NELFA RNASEH2A GGTLC2 TUBA1B ROMO1 TBCB AAAS DOCK6 TTC27 SF3A3 TUSC1 SRSF7 SRPRB CDC40 DHX37 PSMA4 NSL1 EIF2B5 DPM3 SMNDC1 MRPS34
NSA2 PTMA SCD H2AC21 NSUN4 PSTK COA5 RPL27 ORC6 IRX6 DCPS SNRPD2 TAF1 GOLGA8R MED14 MTF1 SMARCA5 GNL3L MIPEP RAD17 RANBP1 SCAF4 NCAPH2 HNRNPK MMS22L
SUPT16H CASP8AP2 PIAS1 RNPC3 TAMM41 POLR2F KANSL2 MPI SNRPC ESS2 SEC63 H2BC12 XPO5 ASH2L SOD2 MRPL20 MSTO1 CNTLN AARS2 CTAGE8 DGCR8 ANP32CP ATP5F1C NOL10 MAX
CCT8 GNL3 SYF2 GTPBP4 RBM39 SRGAP2B SRGAP2C KTI12 RTCB COPA IPO7 TUBGCP5 RNMT TPT1 ZNG1F SRRM2 HAUS7 MRPL17 TIMM13 GTSE1 SMG6 ILF3 MRPL21 MTCH2 MVK
MROH7 THOC1 UXT SYVN1 SF3B4 WDR83 EIF4G1 PSIP1 H3C13 WNK1 DDX41 TFPT FASTKD5 PDCD2 SAXO1 MED17 DDX39A MAD2L1BP NUP188 AAR2 CHEK1 MRPS27 ZFP36L2 KRTAP19-3 STK11
TAF1A WRAP73 POLR1H DCTN6 NUP54 RPLP1 C1QBP POLRMT METAP2 RCC1L INTS1 TIMM44 TOMM40 UBASH3A EIF2B3 MRPS11 CHORDC1 FAU DNAJC8 TIMM23 GCSH GIGYF2 LIG1 RPS11 PHB1
LARS1 BRF2 COPE TRNT1 AURKA HAUS6 IDH3A SAP130 COPS2 COX7C HUWE1 H2BC3 NKAP STXBP3 MRPL45 PPP1R11 DDX1 RAVER1 YJU2B CSTF1 GTPBP6 RPP30 GADD45GIP1 SUPT6H SNRPA
REV3L RPL24 LSG1 MED30 KMT2A SRP19 TBC1D3B TCF3 SCAF8 GPN1 RPS4X NGRN DCTN3 DOHH MRPL3 PYROXD1 SMG7 TIMM29 NOP56 DMAC1 KIF4A PNPT1 RPS19BP1 CTAGE9 COA7
SSRP1 MYH7B NPIPA3 MRPS22 YBEY ERCC3 U2SURP SUGT1 PPP1R10 PRELID1 NUBP2 NEDD1 NUTM2B RTTN SBDS TXN2 BCCIP COPS5 SHOX2 GINS1 QRICH1 VPS11 CFL1 KIF14 VMA21
DDX18 SDHB TBL1XR1 PEX5 BTF3L4 DDX54 LIN9 OAZ1 ARID1A UNC45A H2BC15 SETD1A IBA57 SNAP23 AHCTF1 TAF2 GATA1 PGAP6 TINF2 DHPS PDCD11 EXOC3 RBBP6 SUPT5H CENPN
MRPS26 RPP40 ATRIP SLC25A3 GFM2 RPL7L1 NDRG3 SAMD1 PMF1-BGLAP RGPD5 RGPD6 MRPL28 NAE1 PCF11 WDR70 AKIRIN2 PGGT1B EIF2B4 LRPPRC MED20 CUL7 MMS19 MRPS12 DDX39B LIG3
STRAP DNAAF10 RPL22 LETM1 TAF1B AK6 NAA30 ATP5F1B PNISR KIN RPUSD4 TBC1D3G WDR7 MNT MED24 YJU2 H2BC13 KMT2D MYLK2 POLR2D DYNLL1 SLTM H4C14 H4C15 GTF2H2C_2
ANAPC15 FBXO11 SETD1B WAC XRCC6 TRIR NAA35 HNRNPA2B1 MX1 U2AF1 TOP3A DPH5 FZR1 NIP7 GGA3 PPP1R2 TMED10 UTP20 H2AX KIF18A MANF RPL10A TBC1D3H CWC25 ERCC1
SPDYE5 USP17L21 DNAJC17 ELP4 ATXN10 PTPN23 NEFM RPRD2 TRAPPC11 CHD1 DCTN2 MED8 ZCCHC9 BTAF1 ISCA2 RAD21 DNAH10 THOC5 UPF1 NDC1 INTS4 NAA20 TOMM20 ACIN1 CGB3
TRIM37 ALG11 EFL1 MRPS35 TRIAP1 TXN TMEM258 UBR4 GTF2H2C ACTG2 ORC1 TEN1 PSMC1 TRMT6 ZNF219 EIF4G2 INTS2 RPA2 USP8 WTAP KRTAP10-6 NOP10 BANF1 SFSWAP ATP1B3
NOL9 HMGCS1 ORC3 AMHR2 RMP24 FCGR1BP TARDBP MIMS1 MRPS7 PSMG4 ADRM1 KIF3B INSL4 MRPL11 PDSS2 GATC TM9SF4 UBE2S NOTCH2NLA TPR LINC02873 COQ2 KDM4C EFR3A NBPF14
TMED2 MYH3 ZNF367 EXOSC9 CLK3 CPSF6 KIF18B ZBED2 LAD1 CENPE CTDP1 DDIT3 GTF2H3 MRPS5 ZMIZ1 GTF2H4 VPS35 FANCI PABPN1 RAB5IF CTAGE4 PCNT KDM2A YY1 NPIPB9
FNTA NOL11 EIF3E NOL12 CRELD1 PPP1R12A BNC2 KRTAP10-12 NPIPA5 NPIPB3 SAMM50 TUBA1C VPS18 RUNX2 CCDC86 CEP164 ADAT2 SIPA1 VPS53 MGAT1 DHX35 ERCC4 ZWINT CREBBP LCMT1
TBC1D31 TUBB8 GABPA TTF1 TSFM ABCB1 FNBP4 MRPL48 NCOR2 COASY NCAPG ATP6V1G1 PDSS1 KRI1 TRUB2 CRLS1 SMARCC1 DPH3P1 SLFNL1 NPM1 RNF214 ZBTB35 RPEL1 TRAPPC5 TUBE1
CAND1 MMGT1 AIFM1 APOBR DUX4L8 RPL31 UTP14A EIF3M ATP5PO C14orf93 SETD4 SIK3 MATR3 SRP54 FAM86C1P YLPM1 BRMS1 GINS3 RFC4 SCO1 SURF6 ZFPM1 POLR1G NAF1 COX7B
HSPA4 TOE1 PPP1R35 NUCLEOLIN IFNGR2 ARL17A P2RY11 ARHGAP40 MLLT3 PHLDB3 TSC1 EED OPA1 PDE4A SDHC ATXN1 TTF2 GSS MIS18A PSMD8 SLC1A1 EMC1 GNG5 MRPL2 PDE4DIP
SOS1 ADIPOR2 RSKR TPD52L3 XRCC2 BORA MLANA RRP9 TEFM KRTAP10-8 SNRPA1 TRAPPC8 ARCN1 CTCF RPN2 HYPK TAF7 GON4L OSTC CAAP1 HIRA MAD2L2 MED10 GPSM3 MTHFD2
PLGRKT RIOK1 CHAF1B LAMTOR2 MRPL55 PEX12 ZYX MLXIP RSL1D1 SCGB1C1 ANKRD17 CYB5B ZBTB7B PAF1 SNRNP27 USP14 CCNF USP36 COL6A2 SINHCAF TAF5 STEAP3 ICE1 TRPM7 DDI2
MRPL24 PPP1R9B UBE2G2 VPS13D CDK13 STRIP1 FDX2 GTF3C5 BAZ2A CD8A KRTAP2-1 KRTAP2-2 SMARCA4 MED27 MRPL44 RCOR1 RPAIN LRRC37A2 HAUS4 SNF8 NR5A1 TICRR SUGP1 AHCYL1 SLU7
BOP1 RNASEH2B ANLN CDK12 LARP7 MRPL39 GANAB UROD CLASRP H2BC17 CDH24 NBPF11 UBE2A CHGA MED9 ASPM EXOC4 MBNL1 PDCD7 C19orf53 HAUS8 TMEM209 FTSJ3 RAD51B ZNG1B
EIF4A1 DHX36 MRPL14 SMARCA2 TNNT2 HNRNPM CCM2L KRT2 MIS18BP1 ATP6V1E1 GOLGA8M COX5A LBP TRPC4AP CHKA PSMB1 ADAT3 H2BC26 SMC4 SSBP1 CDRT15P3 H3-3A SKP1 CLPB KNTC1
ATXN7L1 MTERF4 SETD2 STT3A MED12 ZNF830 GTF2H2 RILPL2 ZFC3H1 GTF2H1 NOL8 POLD3 RANBP2 FBXO41 MPDU1 ATP5MF HSP90AB1 CLASP2 STX4 ATF4 ZEB2 PLRG1 DPM1 CYP27B1 TRIP13
UBB HMGB1 MAPK13 RNF187 BASP1 RPL19 IRF2BP2 BPI GNL2 MYOC TCEAL4 NPIPB6 TAF8 CLEC11A PRKDC UBE2D3 SLC35B1 BAG6 MRPL47 VPS51 CNOT3 EHMT2 EIF4E2 NBPF12 PPCS
SAFB UNC119B ACAD9 INTS8 KRTAP10-4 PRR12 RPL28 CENPF CCDC116 IGF1R ZCCHC8 CRB2 RNPS1 MRPL51 NAPG MTG1 TAF15 ATXN2L TFB1M UBTF DDX51 MCM6 LEO1 MRPL13 ELOC
USP17L12 ART5 CASC3 DZIP1L DNAJB2 PPIAL4D CDIN1 EXOSC5 PFDN2 CGB5 CGB8 COX5B ZC3H8 PTCD3 TGIF2-RAB5IF DNAJC14 CEP57 GGPS1 LRRC47 LSS RMP64 GRB2 NOP14 HGS IK
TOPORS ACLY EAPP LDLR PPP2R2A COX6B1 POLR3B PRP4K USP35 ATRX WARS2 KCMF1 CBLL1 POLR2H TP53TG3 TP53TG3B TP53TG3C RBM33 GTF3C3 COG3 MRPL10 HAUS2 HMGN1 PLCD3 AKAP1
RNF168 DENR MTIF2 H2BC9 RNF103-CHMP3 UBE2L3 NDUFB7 NSRP1 ZBTB7A ZC3H3 SRPRA AP2M1 SUN2 DDX10 DR1 BAGE BAGE4 BAGE5 PSMG1 C6orf132 H2BC5 WRAP53 ZC3H4 NGLY1 ACTG1
ACVRL1 H2BC4 SLC4A1 PRDM10 GRIK1 BUD13 CCAR1 SHANK3 INTS13 RRN3 PEDS1-UBE2V1 MRPS18A VPS52 ZCRB1 C21orf140 EIF3F CENPC DLGAP4 EPS8L3 RNASEH2C STRN DDX52 GPX4 DDX24 PPIE
RPS20 LIN52 USPL1 CCDC61 NR2C2AP SCUBE1 RPL17-C18orf32 BCL9L BRD1 TP53INP2 EHBP1L1 ITPK1 SECISBP2 COA3 KCNV2 TAF13 CDKN2D PFKL RAC3 VBP1 CEP41 HSPA14 MED25 ABT1 NARS2
CWC22 MRPL37 PRMT7 RFX3 MFN2 PEX10 PPP1R8 ZNG1A DCAF7 GEMIN6 MICOS13 MRPL50 YEATS4 PCBP3 CEP192 THOC6 SRP72 SEC62 USP17L19 CMYA5 TAL1 PFDN5 PSPC1 SNRNP40 SRGAP2D
DPY19L2 UNC13D MALSU1 DDX28 LTV1 BAP1 NAA50 VPS16 GINS4 DSCC1 PIK3C3 CLSPN EXTL1 SP1 TBC1D17 ZNF236 ASIP FAM157B GOLGA8A PPP6R3 MED15 MRPL22 TIPRL UBE2O ZNHIT3
ARIH1 MCM4 TXNRD1 ACTR6 PEDS1 UBE4B FDX1 IPO9 NIFK USP2 COG8 BAGE2 BAGE3 EDC4 LSM3 MAGEA4 NKTR ARGLU1 ADGRB2 MRPS33 PPFIA4 CDC25A MED18 COG4 CRP
NIPBL AKAP17A ITGB2 PPP1R14B TAF3 ELP3 EMC3 MOCS3 SRRM1 NCOR1 PGBDF MAGEA9 MAGEA9B LEMD3 MRPL52 RPAP2 LYRM4 FAM157A GLIS3 NAA40 FOXRED1 CCDC12 MRPL15 NECAB3 RPF2
GET1 CMIP TSEN2 DDX19A PPARGC1B STIP1 BRCA1 DHX30 NPIPA7 NPIPA8 PTPN11 LAIR1 MBD3L3 PBXIP1 RUMY4 CCDC134 CMTR1 PEX6 NRBP1 URM1 TFAM TMEM63B ARHGEF2 GEMIN2 SCAND1
C1QTNF5 NSMCE2 PDXK YEATS2 ZNHIT6 CTTN SLC1A5 EXOC1 CTDNEP1 EP300 PPM1D MDC1 PIP4K2A POP4 MRE11 RNF26 TUBGCP3 CMPK1 EIF3L EIF4B ELMOD3 TCP10L MRPS10 NDUFAF3 NUDT4
SGCA DRAP1 VAPA EXOC2 MOGS PLIN2 PPP4R2 SKI SEC61B BPIFB3 ZNF598 ANGPTL6 ATP6V1H FANCF KIF22 KDM1A MRPS9 SLC39A7 BCDIN3D CHCHD3 GTF2E2 DYNC1I2 ARL4D NOC3L SCFD1
EMC6 PRPF40B DDRGK1 PRRC2C TSLIG3B CENPT CGB2 CHTF18 PEX13 PPP1R7 RSRC2 SENP6 VPS54 SLC25A51 FAM163B GLDC NDUFC1 POTEE GRID2IP DACH1 H2BC7 POMP C9orf163 EPS15L1 MAGOH
YME1L1 TIMCC CCER2 RBMY1J SRD5A3 UQCRFS1 ADAMTS1 DDX5 FRG1 ROBO4 TECR VRTN ARHGAP11B CAP1 FOXS1 MED7 EFS LINGO4 EMC4 USP1 GAS2L2 RYR3 KLC3 EFCC1 NUFIP1
SIK1 AKT1S1 CCDC144NL HMGB3 RBP3 RBPJ MRPL9 TMEM191B AKR1A1 STAT5B MRPS21 654348 TRIM49D1 FAAP100 BIRC6 SLC41A1 BMS1 COA6 HM13 TRIM49D2 C2CD2L TMEM25 C3orf36 FCF1 MEN1
PTAR1 NSMCE4A PDCD2L FASLG INPPL1 TRIT1 MARCHF10 TRMT2A VWA7 TP53TG3D EEF1G PPIAL4A PPIAL4C ESF1 MYO9B PPIL1 PRG4 PTGES3 TIRAP VRK1 DYNC1LI1 FAM167B WNK4 WNT4 GOLGA6B
ANKRD13C-DT PDCD1 ARPC4 DPM2 HYLS1 KRTAP21-1 PDE4C ACTB CBLB FAM149B1 RILPL1 SLC5A3 CEP85 FLII KDM2B TOPBP1 ATP5PD DNAJC2 CIMIP5 PPP1R18 THAP12 SCN4A APP GTF2F2 COX4I2
CTNNBL1 PEX1 SIRAL1 HSP90B1 SKA1 CRYZL1 STAG3 XRCC1 EIF3K MNAT1 SLC7A1 RUBCN TSG101 DIP2A CARNS1 DDX25 DROSHA FANCG MED28 SEZ6L2 SIMC1 LMOD1 NYAP1 ACAD8 FOXD4L3
SMC6 VPS39 CEP120 GOLGA6L10 SEM1 HTRA2 UQCRH DDX59 ZNF341 EMC2 HSPD1 USP9X JMJD6 HOXC10 SMARCE1 TOMM40L UBR1 ADAMTS8 ATP1A2 SLC4A11 YKT6 PQBP1 TRAPPC3 LAMB2 MBD3L4
ATP5MG PKMYT1 CHMP1A CCDC180 MTOR POLR3F ST14 ZNF407 C2CD3 CHAMP1 PDE9A COQ5 GOLIM4 VIRMA VPS33A WDR26 TMEM132B ATMIN KRTAP10-11 LIN54 APRT FER1L5 REM1 CDCA5 MYO18A
SC5D TMEM130 XYLT2 ZNF333 UBE2K EGR2 EIF3H KIAA1614 TGIF2 CLIC6 DDT GOLGA8H TENT4B PPP1R13L TTC36 ARHGEF15 BMAL2 RBBP8 AP2A1 MRPL40 PPP2R5B SPRR2B CCDC77 FBXL17 MUS81
RABL2A HCK SEPHS1 CCDC182 DHRSX H2AB2 H2AB3 POFUT1 SYT8 AURKAIP1 INTS15 SPRR2A DDX6 PPIH ATPAF2 RNF31 ZXDC CASZ1 KLHL11 POFUT2 HIP1R MRTFA MSANTD2 ERLEC1 KRTAP19-7
NOLC1 TPBG NDUFA13 SPRR2E CUL2 GOLGA6L9 KDSR PRKACA YBX1 CBS DDTL SP8 SPDYE6 SLC38A2 ATG9B NUP37 CDC26 KIF3C MAN1C1 NUP107 RSPH1 TRIM49C CDIP1 FGD5 MRPS18C
RAI1 RBM42 NCOA6 AUP1 NOSIP MED19 PPP1CA SPIRE2 UCHL5 VPS36 ERCC6L FOXF2 GLIS1 LRRC41 MRPL19 UBE2N CHTF8 ADAMTSL4 API5 CLEC17A BRF1 C21orf58 SKA3 SRSF4 USP37
PANX3 RDH8 UBE2R2 BRIP1 HSD17B12 KCNJ15 LINC03124 MEX3C SAR1A TEF UQCR10 ARHGAP27 SNAP91 NTRK1 NOL4L EBF4 MRGPRG CHMP3 HROB PLA2G4E MED26 ZBTB12 ENTREP3 MED16 LINC03041
ZNF143 INTS12 C15orf61 FANCD2 PRKAB1 SPRING1 ERVW-1 FOXD1 NMD3 PILRA CITED2 LCN10 RPL29 DNAJB1 ERG MED21 NDUFB11 CFAP57 CSNK1D DOT1L KIFC2 MYRIP H4C13 KRTAP10-9 USP16
MFRP SPRR2D NDUFB8 REC8 CLN3 KEAP1 NHERF4 KNL1 CIT HMBS NUFIP2 CCDC59 MRM1 ZNF408 TCFL5 HSF1 NUP153 OLFML3 SPDL1 ROBO3 SETD6 STIL TEAD2 TLCD1 ELP2
RTN4IP1 SPINDOC NDUFV1 GTPBP10 PIK3CB PRKCSH SIM2 TAF1D GOLGA6L6 TRIM28 SNRNP48 KIF15 CCDC43 IRF2BP1 RPAP3 KCTD17 PDCL PTCHD4 SGIP1 SLC19A1 ACTR2 ATP5PB CUL3 MEAF6 NAT8
PCGF6 PHAX DMWD EP400 RIF1 SEC61A2 ALG14 DNAJC24 GAR1 MRPL49 ST13 MBD3 CALD1 MRPL32 ARHGAP9 DCP2 LIPT1 ITSN1 AGAP2 EIF4E GOLGA8K MLLT6 APPL2 CMTR2 TSC22D2
CFAP410 CDRT15 MRTO4 UGP2 EXOC8 CCNB2 GAGE2A RBM6 ARMC5 CUL4A FOXR1 LUC7L2 SETD5 FBXL14 STXBP2 ADCY6 COX16 DGKI RNF157 VASN FCRLB H2BC6 OGA NRDC ELOB
KRTAP19-8 AMOTL1 HJV CDC50A ADGRL1 PATZ1 PPIAL4E PPIAL4F ZNF621 MCL1 SOAT2 JAM2 AAGAB MAST4 NANOS1 PRODH2 TRIM49 RAD52 GNB3 PDCD6IP SDHAF2 SEC16A CACNA1G ELAVL1 PNPLA7
RBM12 CD22 CPNE1 FAM32A INTS10 TGS1 CSRNP1 GRSF1 YWHAZ INO80B CCDC32 F8A1 F8A2 F8A3 FOXM1 ICAM4 PHLDB1 RAD1 DISP2 DPY19L1 GMEB2 NPR1 ATG4D SNX33 SPTBN2
EDRF1 BPIFB4 CNBD2 SLC5A1 SZT2 ZDHHC8 ARL4A PDILT BTF3 SREBF1 UBE2C HDAC5 PLA2G15 PRODH EWSR1 MRPL35 PRR19 CIAPIN1 FH RFFL ZIC2 ITPKA MMP24 NBPF1 WIPF1
PCARE ORC5 CSDE1 H4C11 H4C12 TP53BP1 TRIM46 DNAJC13 RUMY2 ABCB9 CPAP WDHD1 DNALI1 MCTS1 ARID3C NFRKB ACTMAP EXOC3L2 GPI MRGBP DOP1B UTP11 CDCA4 CENPH LHFPL5
ZFR CNOT11 CRTC2 LSM12 PUM1 PHF2 SKIC2 SPI1 TRPV2 CECR2 MYT1L OTOF PLBD2 SLAMF1 WBP4 CCDC157 DNMT3B OSBPL7 ZACN CEP135 EPB41L1 MORF4L1 ATP5ME TYRO3 CEP131
GOLGA6D NTF4 SLC22A12 TUBB2A B3GALT5 RNF121 TTC5 AGAP5 HSD11B1L TREH GTPBP8 MBD6 MBTD1 RAD50
